# AB-80-CK34_10uM

Organism: Homo sapiens
Source: Harmonizome dataset NIBR DRUG-seq U2OS MoA Box Gene Expression Profiles
Set type: drug perturbation
Association: gene-drug perturbation associations by differential expression of gene following drug perturbation
Measurement: gene expression by RNA-seq

Dose=10uM, 1H-Pyrrole-2,5-dione, 3,4-bis(1-methyl-1H-indol-3-yl)-, Protein Kinase C (PKC) Inhibitors;CDK2/Cyclin E Inhibitors;CDK4/Cyclin D1 Inhibitors targeting CCND1, CCNE1, CDK2, CDK4 (Novartis, 5327655)

Increased expression (563):
UPP1 EIF4EBP1 MT2A ATP6V0B RPL19 CD63 FAU TAGLN PSMB3 CCND2 PFN1 PFDN2 SLC3A2 SDC4 UBA52 NME1-NME2 TMEM147 GSTO1 RPS2 ZNF593 TOMM5 COTL1 RPL38 RPSA EBNA1BP2
SSR3 ATF4 RPL37 TGM2 TRIB3 RPL35 TMBIM6 RPLP2 NOP16 RPS19BP1 SMAGP NME1 HRNR EIF3K SNU13 SLC25A21 RPL7A YWHAB YBX1 MRPS34 RPS24 RPS21 CCNB1 HSPA8 RPL31
PSMA7 RPL12 PRELID1 BOLA2B OCIAD2 STOML2 RSL24D1 RPL26 RPL13A UROD PTTG1 INSL4 PSMA5 RPS3A EXOSC4 RACK1 ATP5F1E TXNL4A APRT TXNDC17 KIFC3 RPL23 RPS13 RPL22 NDUFB9
MRPL52 EMC6 PYCR1 CCT5 GADD45GIP1 RPL27 HINT1 PHLDA2 RPL28 MMP3 RPL4 MRPL13 TMSB10 MDH2 PPIF XAGE1A TIMM13 TIMM10 BTN3A3 SNRPD2 FTH1 RPS8 C11orf24 NOP56 POLR2G
G0S2 CYSTM1 RPL8 IFRD2 RPL36 RPL9 RPL15 LSM10 SHMT2 RPS16 ITM2C COX6A1 PFDN5 EFHD2 IRAK1 NPM3 CUTA NME2 SAR1A MRPL20 NBEAL1 BEST1 CST3 RPL35A SLC1A5
RPS27A POLR2F CNPY2 TRAPPC2L MRPS17 POMP GPATCH4 MRPL58 KISS1 PSMB4 MAP2K3 PTGES3L-AARSD1 SLC7A5 CLIC1 CCT4 SFT2D1 VGF GDF15 MYCT1 RSL1D1 EEF1AKMT4 RPS25 PSMB1 TM4SF1 CDC20
RPS9 RPL32 PDLIM4 PRDX4 EIF3D RPS23 ELOB AK2 EPHA2 SPHK1 DCLK1 MRPL41 UQCRQ LDHB RANBP1 MRPL15 CDC42EP1 IMP4 RNASE1 SHC1 SCG5 RNF7 MT1E CAPN15 RPS5
CIAO2B WDR74 RPL36AL NACA CCT2 OAZ1 MFSD2B LSM7 PSMB7 RPS15 RPL30 RPS18 RNF181 LBHD1 NANS RXYLT1 CTPS1 AUP1 FOSL1 TXN2 UFM1 CLMB POLR1D SPNS1 ETV5
MAPKAPK3 DHX37 TIMCC PTX3 YRDC SNRPD3 NQO1 EEF1B2 DDX5 DNMBP AKR1A1 PHB2 MPP4 ZNF598 RRP9 ESRRA DCTPP1 RNF114 SNRPF CEBPB ETV4 CD44 NHP2 BOLA3 CORO1C
GGT1 COPRS NFKBIE SEC61B ARF4 EIF3M EMILIN2 RNF145 RPS19 MRTO4 SPCS3 PSMB2 TMED3 CD59 RAN PSMG3 PRNP RPL22L1 CAPN2 UQCRH LINC02762 HMGA1 SH2D5 RPS10 SF3B5
WWC1 SSR4 SYTL3 PSMA2 NDUFB6 RPS29 NDUFAB1 BCL2A1 AIMP2 KRTAP2-3 CHURC1-FNTB RPL27A SLC25A6 GLIPR1 DDIT4 CSTA PPA1 AVPI1 PSMG4 ATIC TOMM40 DVL1 EIF1 HAX1 TIMM50
TIMP1 RPLP0 SPOCD1 GLRX MCFD2 RPL29 KCNH8 AURKAIP1 ACTG2 NUPR1 CCT6A NR4A3 RTN4 MYDGF OLAH GSTP1 COX5A KRT34 NAV3 RPL10A CORO7-PAM16 USP36 DCUN1D5 PDCD5 HSPD1
REEP5 RANGRF TIMM9 PDCD2 GTF3A UCK2 SELENOS PTRH2 EMG1 NEDD4L UXT IL24 HSPE1 NDUFS5 RPL7 EIF3I CHCHD2 UFD1 YBX3 DPM1 MYL12B PSMC5 LRRFIP1 EMC3 ELOA
DDIT3 NR4A1 ATAD3B GPAT3 RPL5 TXNL4B PSMB6 RPL11 RHOC DDX56 RHOF SLC20A1 CYCS SCO2 IL11 NOP10 ZNF425 PPP1R14B ATG101 CTTN MRPL51 KRT17 RPL37A FARSA GADD45A
SOD2 PSMG1 RNPS1 CIB1 LTBR ARC ATP5MC1 VMA21 DCDC2C MYL12A RPS7 ZNF90 TOMM22 CHCHD1 ATP5PO JMJD6 FAM216A ATOX1 B4GALT2 MOGAT1 MALSU1 RPS6 ACTG1 TMEM208 NSA2
UQCR11 NOL7 CXCL8 NOMO2 NUDT5 PNO1 DUSP2 ATP5MG EIF3F PSME2 ETF1 SDHAF1 ATP6V0E1 ERVK3-1 TGFB1I1 COPS6 RELB CCL3 FAM107B MMP1 FBL GPR176 DUS1L LSM2 MRPS25
COPS9 SAA2 NOL6 C8orf76 SPINK1 DUSP7 PSMA3 SYNGR2 RUVBL2 SDHB MAP1LC3B ITPA TFRC LAMTOR5 UQCRFS1 FASTKD4 MRPS23 TSEN15 GAR1 SERBP1 HOOK2 ARPC4-TTLL3 DESI2 KRT18 RRP12
NDUFS3 TP53RK S100A9 PPP1R18 TSPO TIMM8B EIF3G MRPL40 RPS4X SPCS1 NDUFB8 CACYBP ARFGAP1 RFTN1 SLC52A2 SLC25A3 TRMT112 EIF2B2 TIMM44 NDUFS4 EMC8 PSMD4 NLRP3 ZNF622 HSPA6
SRPRB AREG KRT81 PAGE2B MZT2A TMED2 UBE2D3 PIEZO1 MRPL21 POTEF SLC19A1 RPL36A-HNRNPH2 ADRM1 ARRDC4 PPAN-P2RY11 COX6C SLC7A11 PDCD11 HSPA9 SUB1 EDF1 ELOC PELO EIF5 VSTM1
FAM241A RABEPK RRP1B CWC15 SLC25A37 RPL41 SLIRP TSTD1 LARP1 COA4 CTU2 PLAUR PHC2 VDAC1 RAC2 LEPROTL1 CSAG3 CNIH4 MIMS1 SEC61G SRSF7 UBL5 FGF1 BOP1 NPM1
BAX SCYL1 MRPS16 ASB1 KLHL21 HLA-B SLC38A1 MRPL24 MAP2K1 LRRC59 POLR2I PCK2 STK40 MAP1LC3B2 CACNA2D4 MCL1 ELOVL5 RNF126 ROMO1 MAGOHB DNAJA1 MTHFD1L NUDC RPP21 C1QBP
MGAT5 PIM3 IL6R RTRAF OSBP2 ABL2 PLXNA1 POLR1E EVA1A CSNK2B SP140 MRPL36 EIF3H MRPS18C AGO2 GNG11 STARD7 ANTXR2 WDR43 MYEOV ZNF697 RPL6 KDELR2 PNLDC1 TPST1
MRPS15 RPS11 IER2 UBE2F MTLN FAHD2A PES1 EEF1E1 CSF2 NAA10 CLUH MAIP1 PGP

Decreased expression (615):
TUBB, CPA4, MAGED1, JUND, CLU, TMSB4X, SMIM29, GADD45B, EDN2, TK1, HSPB1, CRYAB, DHRS2, CENPM, TUBB4B, CSDC2, SSC4D, MAGED4B, GSN, CARHSP1, MAGED2, ERG28, QPRT, PDLIM1, COL1A1,
E2F1, CLPTM1L, CLDN4, PMEPA1, UBE2C, GABARAP, EEF1A2, AP1M2, TUBA3C, BMP4, UCP2, HDAC5, SLC25A1, FOXS1, SLC22A17, MCM5, TNNT2, DNAJB2, GINS2, C1orf198, IDH2, LOXL4, CRIP2, MFAP2, JPT1,
PDXK, STMN1, KRT8, TMEM37, HDLBP, CALM2, GSDMD, LMCD1, TNNI3, SLC12A7, HAPLN1, CNPY4, SYNPO, ROGDI, FZD2, MINDY4, FXYD6-FXYD2, C19orf81, WNT11, MCM6, TNNT1, PINK1, RAB43, RRM2, TP53I11,
CCDC24, FADS2, ID1, MARCKSL1, MDK, LOC112694756, CXCL14, OLFML3, AP2M1, HNRNPD, P4HA2, PCOLCE, SERPINE1, PDZD2, SDC3, GSTM4, MCM3, TPM1, MAF1, TUBB2B, PAFAH1B3, MCM7, TLN1, HDGFL2, RNF187,
NES, NPPC, GPRC5A, PMF1-BGLAP, HBP1, TUBA1B, APBB1, APLP1, RARRES2, PLCD1, SPARC, EHD2, VPS72, POLA2, CDCA3, ARHGEF40, TOP2A, ARL4C, CREB3L1, TNS3, SOX4, MXRA8, GAMT, C1QTNF2, LRIG1,
NOTCH3, BEX3, CDKN1C, KRT75, HSPA1A, F2R, SPTB, MAB21L4, APOBEC3B, MXD3, ESYT1, SMAD6, MOV10, WNT5B, HSD17B4, WNT6, GPC1, ABHD4, HR, MVP, RBP1, UBL4A, SAC3D1, PACSIN3, CKAP5,
LONP1, DHCR7, TCP11L1, PPP2R1A, SPSB3, WFS1, SCD, FDXR, STEAP3, MMP24, PCLAF, NEURL1B, YIPF3, TCF19, RABAC1, CACFD1, PDLIM7, CBX2, KRT14, SERPING1, HNRNPA2B1, NUCB1, LOXL1, USP5, SYNGR3,
CCDC167, TTYH1, PTOV1, ARF5, A1BG, FIS1, EFNA4, ANXA6, KRT80, THY1, NME3, RAB11FIP4, LAMA5, SDR39U1, PLAT, GLIPR2, IMPA2, ABLIM1, NREP, SPTAN1, TRPV4, FOLR2, TUBA1A, RNF5, NCAPH2,
TECR, NDN, FOXO6, LRRN1, GIGYF1, RTN4R, C6orf15, NUDT16L1, NONO, CAMK1, SNRPA, CLIC3, ZDHHC12, PLCXD1, HIRIP3, C1QL1, IGF1R, DDB2, TNRC6B, KCNMB4, RING1, SCRN2, CYTH3, IGFBP5, NIPSNAP1,
PPME1, RAB26, PTPRA, DSN1, ATP6V0C, KLC4, GNB2, TSEN34, TCF7L1, NAT14, SYNGR1, ACKR3, GRN, TEDC2, CAPNS1, SEPTIN8, SOCS1, PPP4C, P3H1, TRIM28, PCYT2, CALR, THRA, PPM1G, UBA1,
MED25, MYBL2, TRIR, CLIP3, TUBA4A, S100A4, DYSF, TP53I3, COL16A1, REXO2, GPR162, PNKP, CKB, DDAH2, SAMD11, BIRC7, AKIP1, SCX, CYB5A, TIAM2, CTXN1, USP11, SALL2, MRPL30, RBM23,
TIMP2, MUSK, PIANP, PODNL1, BCAR1, RASA4B, PKMYT1, NCAPD2, TUFT1, MN1, ENO2, PTP4A3, ITGA7, RTL8C, CNPY3, ANXA8L1, CYBC1, ZNF580, BMPR2, CCDC80, AHNAK2, DEPP1, LIMS2, PAQR4, RXRB,
NXN, ZCCHC24, MISP, INPP5J, BCL7C, MAP4K2, TMEM106C, GAS6, PFDN1, PMM1, DIPK1B, MED16, PLCE1, UBXN1, EPHB3, TMEM238, AP2A1, CRABP2, VKORC1, AURKB, RASSF4, RAB15, ZKSCAN2, MELK, MAP1B,
SERPINH1, NRM, ALDH3B1, PDK2, MMP2, SMARCC2, NDRG3, ANXA2, COL18A1, GALK1, CHD4, MXD4, LMBR1, TAGLN2, ABHD12, ARL6IP1, TPGS1, CCDC102A, MIMS2, MYL6, WASF2, DYNLRB1, WBP2, CDC25C, VCP,
ACOT7, BNIP3L, ALOX5, PTMA, CNFN, APEX2, EEF2, SH3D19, DPP3, NPLOC4, MVD, OBSL1, BABAM2, SMARCB1, CENPF, NUDT18, RNF138, PRR36, ZNF395, MTURN, GNAS, HNRNPDL, MTA3, MYH9, WBP1,
SH3BP5, ZMYM3, MPP2, GATAD2B, RCAN3, PTK7, HIF1AN, CLSTN3, GNAI2, ADGRG1, CDKN2C, ARID1A, NT5DC2, CTSD, UBAP2, ACTL6A, PIAS1, SLC38A2, AKR1C3, MYH10, SEMA3F, DTX2, VAMP2, ERBB2, SSH3,
ALDOC, CCHCR1, LMNA, TRIM3, LDLRAD4, SDC1, ANKRD2, SLC44A2, FIBCD1, SHC2, CBX1, TCEA2, TULP3, PTMS, PRPF8, GPX3, IWS1, ARVCF, HRCT1, LZTS2, PBXIP1, FZR1, PCIF1, CAMK1D, MMP14,
SGCA, THAP8, ASF1B, CCT7, CIRBP, KATNB1, METAP1, SNRPN, RUSC1, ASIC1, SEPTIN3, ZSCAN2, VASN, GKN1, MYORG, CSTB, PCBP1, PKM, PHLDB1, NDUFS2, JADE1, THOC6, INTS5, FLOT2, IFT122,
ACAA1, DKK3, ABTB1, ADGRB2, PPP1R13L, ZWINT, KPNB1, CADM3, KCNH2, PNPLA2, NYNRIN, ZNF740, COG4, TNFSF9, FSD1, CTSL, CHRD, FBXO2, SIN3A, RPN1, IER5L, PARP2, FST, CDK5R2, SDF4,
RNASEH1, FANCG, RGMA, B4GALNT4, KDM1A, KCNN1, PIKFYVE, MKI67, SEMA3B, SFTPA2, RCE1, RIMS3, TRAPPC1, NCSTN, CNN1, PLEKHG3, GXYLT2, CDK5, ACADVL, PKD1L2, WDR18, KCNJ3, GPS1, PALM, CACNB3,
ARF3, GALNT17, SEPTIN5, HMX2, FEN1, THEM6, OS9, ELAVL1, HES6, GNAZ, PPDPF, MLLT1, UBE2I, C1D, CRTAP, PHGDH, DVL2, NAGA, TYMS, CHD3, DNMT1, POLR2E, SIX5, TUBA1C, DOK4,
BRK1, NAP1L4, TGFB2, KREMEN2, RASSF7, DAAM2, GSTZ1, SLC29A1, ECH1, TOM1L2, EFNA1, POLD4, HAGH, CYFIP2, VPS51, CTDSPL, CCBE1, CDIP1, MSRB1, TGFBI, ALDH7A1, CASTOR1, ORMDL2, UBE2L6, EAPP,
SPACA6, LRFN3, GPC4, C1QTNF6, WDR82, SENP1, ASS1, CCNF, ANAPC15, AP5S1, TFDP1, TACC3, NFATC2, DNAJC1, RTL8B, EMID1, TUBB4A, NCKIPSD, SIVA1, HEG1, CCM2, FAM20C, FAM111A, SV2A, C1QTNF12,
KIFC1, VAT1, FSTL1, DPYSL5, SLC33A2, SLC2A10, CAVIN1, HNRNPUL1, PDIA6, RNF34, NOX4, CGB8, UNC13D, RFC2, GPX1, DCBLD1, LBX2, DUSP28, TRO, SLC25A10, PRC1, CAV1, DBN1, YPEL3, ADAMTS15,
IRS1, C20orf96, ANO10, ANO8, TEF, ZFYVE26, KHK, RTL8A, AP4M1, LRPAP1, FASN, UBTF, MICU1, GGTLC2, ATP6AP1

Link: https://pubchem.ncbi.nlm.nih.gov/compound/5327655
